TRAF6 shRNA human GSE38519 sample 1134
Homo sapiens, Enrichr library Gene Perturbations from GEO

Study: GSE38519
Set type: genes differentially expressed after knockdown, knockout, mutation or overexpression of the named gene
Resource: http://www.ncbi.nlm.nih.gov/geo/

Up-regulated or higher (359):
PLS1, RNF149, TULP4, SNX29P1, CRYBG1, ERVFRD-1, GDPD1, SNORD102, ARRDC4, RBMS2, BTG2, SMPDL3A, LIPH, GFI1, SLC25A21, LOC388022, ALDH1A1, SNORA5A, YIPF4, GKAP1, EZH1, SH3BGRL2, DYNC1LI2, FAM13A, NR1H2,
GALM, LOC646358, SSH1, RBMY2EP, HDIP1, ART4, RABGAP1, TSPYL1, KPNA5, PPP3CB, THUMPD1, PPP1R12A, PDCD4, SOCS6, IL33R, PALMD, ADGRE4P, MIR487A, DENND4C, PHF11, SLC37A3, SNORA62, TEC, MICA, RALGAPA1,
GEMIN8P4, MALAT1, MAPRE3, MANBAL, RNF182, SNORD113-3, EHBP1, AKR1C2, EGF, OR2L8, HBD, YPEL2, TNRC6A, SPATA2, ARMC8, LRP12, STK35, BAZ2B, AKAP10, AKAP11, CALB1, TXK, CCR7, SLC39A6, KDM6A,
SAMD4B, NCOA3, YIPF6, CARD6, BTN2A1, KDM7A, PCMTD1, SNORD115-16, FBXO45, SCN9A, PANK2, NAT9, ELAPOR2, RIT1, CBLB, MIR382, ACP3, HECTD4, PRR14L, FGD6, TSC1, KIF13B, CD244, ABCB1, MED17,
DCTN4, SNORD21, LOC283588, EDNRB, KLHL20, SZT2, DDIT4, CALHM5, IL18RAP, SNORA49, ROCK1P1, IL18R1, AKR1C3, SNORA7B, TWF1, SPIRE1, ZFYVE9, ZDHHC17, SLC49A4, SNX16, PARP14, MIR186, CDKN1B, MEG3, PDLIM5,
BAGE3, RNU4-2, STK17B, MINAR1, PDK1, BBS7, ACVR1, CRIPT, NRDE2, SNORA28, FSD1L, ZNF674, NBR1, NIPAL3, TSG101, STRN3, MIR21, PLCB4, TMPRSS11F, HINT3, PDK4, LMLN, MED12L, DYNC1H1, CD80,
SUGT1P1, PIK3R3, CDC37L1, GPCPD1, UGT2B7, FCHO2, LINC01446, CDK16, USP17L6P, GABARAPL1, RBSN, BTN3A2, SLFN14, VPS54, KIAA1614, FRYL, DYNLT3, MFSD8, TRPC2, LINC00328, TNFAIP3, PNPLA8, SEMA3C, TNKS, TM4SF1,
SNORA14B, TBC1D5, NR6A1, TMEM38B, CROT, GOLGA4, PLEKHA7, CFL2, SNORA75, SNORD94, LPIN1, PLAAT5, DOCK4, UBE2H, GNE, MAML2, BAMBI, ARK2N, SGPL1, SEC23A, NT5C2, SNORA74A, CHAC1, TMTC3, CAB39L,
EVI2A, ASAP2, UBE3C, ATP6V1D, LOC728323, DOCK7, FAM177A1, TMEM9B, MAPK6, TCP11L2, FNBP1L, RHOBTB3, SNAPC3, TUBB1, PAPSS2, FBXO8, BTG3, CDKN1A, MAGEC2, GOLGA1, KDM2A, MID1, GOLGB1, LMO4, SNORD8,
MICAL2, ADD2, TBC1D12, ZNF595, STK26, GDF15, BRF2, KLC2, EVI2B, PTGFRN, THBS1, CSGALNACT2, SLC41A2, RAPGEF2, HERC1, KDM4A, NRBP1, RHEBL1, DUSP10, TESK2, POLK, LOC648987, WDR26, RNF103, RNF19A,
GCNT1, YPEL5, C2orf66, TOM1L1, NKIRAS2, CFAP210, DRAM1, BLTP1, SUSD6, RESF1, ARL13B, FLJ23519, SNORA2A, PNRC1, LRRC37B, DNMBP, FRRS1, SNORD114-2, TBC1D8, C3AR1, SDC4, CLEC2B, CTH, MIR224, BORCS7,
VEZT, SNORA80E, AKAP9, PELI1, FAM219B, TEX9, RPS6KA5, DYNLT1, RPS6KC1, TIRAP, RFXANK, TENT5C, SLFN12, DNAL1, VCPKMT, GDF3, ATM, GCC2, PHF1, KIAA1191, SNX25, MRPS31P5, ITPR2, CAPRIN2, AMN1,
ITGA5, UBE2W, SNORA29, TGIF1, HBE1, MT1F, GMFB, GPR85, CEP97, ANKRA2, AKR1C1, SCARNA8, ALS2, SLA, MAGEC1, PTPN13, ADAMTS9, MTF1, FLJ36840, SNORA1, ECM1, KLHL24, FAXDC2, ARRDC3, GAGE8,
TUBE1, PKN2, ZNF280B, TJP2, RNF6, SERTAD2, NMRAL2P, CA13, ADAM9, VPS13B, USP17L2, OCRL, AMMECR1L, ENPP2, SNORD103B, LOC100129033, RDX, RMDN3, ZCCHC4, AHNAK, GABARAPL3, RB1CC1, VPS13D, CREB3L3, PGBD2,
DDIT3, EFCAB14, ANTXR2, CNKSR3, PPP1R15A, ABCC5, SNORA6, NKIRAS1, TRAPPC8

Down-regulated or lower (241):
ABRACL, ACER2, ACLY, ADGRF3, AGPAT5, ALG14, AMMECR1, AQP3, ARB2BP, ARFIP1, ARHGAP19, ARL1, ARL5B, ATG3, ATP2A3, ATP6V0C, ATP6V1A, B4GALT6, BEND6, BLOC1S6, BMAL1, BZW1, C1D, C1orf198, C3orf70,
C5AR2, CA2, CA5B, CALU, CARNMT1, CASTOR1, CCL5, CCND1, CCR4, CD3D, CD52, CDC50A, CDCA7, CDK6, CEP78, CHML, CHRAC1, CNKSR2, CNRIP1, CORO1A, CPXM1, CREBL2, CRISP3, CRLF3, CYSLTR1,
DCP1A, DCTN6, DENND6A, DHCR24, DIXDC1, DPY19L1, DPY19L3, DSCC1, DTD2, DTWD2, E2F3, EDEM3, ELOVL2, ELOVL5, ENAH, ENOPH1, EPSTI1, ERO1A, ESAM, ETV4, ETV5, FAM111A, FAM20B, FAM217B, FAM222A-AS1,
FKBP14, FLJ30064, FOXB1, FSCN1, GLCE, GNAI1, GNAQ, GPR155, GRAP, GTF2E1, HACL1, HBZ, HEBP1, HEXB, HIPK1, HMGCS1, HOOK1, HOXA7, HPGDS, IKZF1, IL1B, IL2RG, INIP, IPO7, KCNC3,
KLHL8, LANCL1, LEMD3, LINC00654, LIPA, LMBRD2, LRRC42, LRRC58, LSM6, LST1, MAP1B, MAP4K1, MAPK1IP1L, MAT2B, MCFD2, MDM2, MMD, MMGT1, MOSPD1, MPV17, MRPL35, MS4A4A, MS4A6A, N4BP2, NCK2,
NOL11, NOL9, NRM, NTS, NUDT8, OSBPL8, OTOF, OTULINL, PFKFB2, PGRMC2, PIMREG, PLA2G6, PLCD1, PLCH1, PLEKHA3, PLSCR3, PLXNA1, POMK, PPIP5K2, PPP2R5A, PPP3CA, PRKACB, PRMT3, PRNP, PSAT1,
PSMA1, PTAR1, PTGS2, PTP4A3, PTPN1, PTPN11, PTPRCAP, PUDP, PUS7L, QKI, RAB1A, RAB22A, RAB23, RAB31, RAP1B, RASGRP2, RASSF2, RBMS1, REEP6, RFLNB, RIMOC1, RIOK1, RNGTT, RRS1, SACM1L,
SCML2, SCYL2, SDC2, SEC23B, SECISBP2L, SEL1L, SELENBP1, SELL, SEMA6A, SERPINF1, SESN1, SGK3, SH3BGRL, SIGLEC10, SKA2, SLC18A2, SLC25A40, SLC26A2, SLC38A1, SLC6A19, SLC9A6, SMPDL3B, SNAP23, SNCA, SNX10,
SPRED2, SPRY4, SRI, SSR1, STARD4, STMN3, SYPL1, TBL1XR1, TCEAL8, TMEM123, TMEM184C, TMEM63C, TMEM64, TRAF6, TRIM5, TRUB1, TTLL12, UBE2V2, UQCRFS1, USP12, USP18, USP41P, VANGL1, VPS50, VSIG10L,
WBP11, WIPF1, WNT11, XAGE-4, XIAP, YAF2, ZNF101, ZNF121, ZNF260, ZNF281, ZNF480, ZNF529, ZNF542P, ZNF569, ZNF667-AS1, ZNF717
